# VN1R5 knockdown 96h PC3

Organism: Homo sapiens
Source: Enrichr library L1000 Kinase and GPCR Perturbations
Set type: genes differentially expressed after knockdown, knockout, mutation or overexpression of the named gene
Resource: https://clue.io/

Up-regulated or higher (300):
ABCD1, ABHD14A, ACOX3, ACTA1, ACTL6B, ADAM7, ADCYAP1R1, AHDC1, ALPI, ANGPT4, ARMC7, ARSF, ATG5, ATPAF2, AVEN, B9D2, BAIAP2, BPY2, BRD1, BRD7P3, BRF1, BRINP1, BRME1, BTN2A2, C22orf31,
CACNG2, CARD9, CASP10, CASP5, CASZ1, CBLB, CC2D1A, CCDC40, CCDC57, CCL22, CD247, CDH19, CDH7, CDK12, CDK16, CDK3, CEACAM3, CEMP1, CEND1, CEP131, CHD1L, CHD9, CMKLR1, CNNM1, CNOT2,
COX5A, CRISP1, CSF2RB, CTNS, CXCL6, CYP19A1, CYRIB, DCAF15, DDA1, DDR1-DT, DDX3Y, DDX49, DDX51, DGUOK, DHX32, DNAAF8, DNAJC6, DRICH1, DSTN, DUSP26, ECHDC2, EFNA4, EIF1AY, EPB41L4A, EPN2,
EPS15L1, ERC2-IT1, F11, FAM120C, FAM182B, FAM204A, FARS2, FBXO46, FCGR2C, FOXL2, GATA2, GDF11, GFRA2, GJD2, GNG3, GNL3LP1, GP9, GPATCH8, GRIA4, GTF2F1, HAP1, HAPLN1, HAUS2, HES1, HFE,
HIRIP3, HOXA7, HOXC5, HPS1, HTR1A, IBA57, IGHG1, IKBKG, IL15RA, IL17A, IL18RAP, IL3, ILF3, INO80D, JAM3, KCNA6, KCNAB3, KCNQ3, KDM5D, KIAA0319, KIAA1654, KIF3B, KIR2DL1, KIR2DS4, KIR3DL1,
KLHDC3, KRT83, KSR1, LBX1, LDAH, LINC01587, LOC100131825, LOC100272216, LOC100272228, LOC647070, LOC92249, MAFK, MAP1A, MAP3K11, MAP3K3, MASP2, MBD1, MBTD1, MCM2, MGRN1, MIF, MINK1, MKRN3, MMADHC, MRPL4,
MRPS18C, MRPS27, MST1, MTCL2, MTSS2, MYBL2, MYH8, MYO15A, MYO19, MYO1C, MYO3A, N4BP2L2-IT2, NACA4P, NALF2, NCAPD2, NCAPH2, NCK1, NCLN, NDRG1, NDUFB4, NEUROG3, NGLY1, NOP2, NOX3, NPC1L1,
NR1H4, NR3C2, NT5M, OAZ3, OR2S2, OSBPL10, P2RX6, PAX7, PCDHB1, PCDHGA8, PDCD6, PDX1, PELO, PGP, PHAF1, PHB2, PHF20L1, PIN1P1, PKMYT1, PLK2, PNRC1, POU2F2, PPBPP2, PPP2R5D, PPP3CB,
PRKAA1, PTGER3, RAB6B, RANBP3, RAP1GAP, RAPGEFL1, RBPJ, RFX1, RHPN1-AS1, RPAP1, RPL13, RPL18, RPL35A, RPL7, RPP38, RPS16, RPS3A, RPS8, RSL24D1, RUNX1T1, RYR2, S100A5, SACK1E, SAMSN1, SCIN,
SCN11A, SCN7A, SDF4, SEC14L5, SEC22A, SEC24D, SERPINA7, SHOX, SIAH1, SIGLEC7, SIX2, SLC10A3, SLC29A1, SLC38A7, SMYD5, SPACA1, SPINT3, SPP1, SPTAN1, SRD5A2, SRD5A3, SRRT, ST8SIA5, STAG3L1, STX2,
SUV39H1, SYCP1, TAF1C, TAOK1, TAS2R7, TEDAR, TEDC2, TEX13B, TFF2, THEM6, TMEM164, TMEM53, TMEM8B, TNFSF12, TNK1, TNPO2, TNPO3, TOP3A, TPI1, TRBC1, TRBC2, TRPM8, TSPO2, TTLL5, TTTY14,
TTTY15, TUBA8, TULP1, TYROBP, UBOX5, UBXN2B, UNC5B, USP27X, USP53, VANGL1, VAX2, VGLL3, VPREB3, WDR73, WRAP53, WSCD1, YY2, ZIM2, ZNF12, ZNF160, ZNF335, ZNF446, ZNF639, ZNF768, ZNF780B

Down-regulated or lower (300):
SKIC8, DLGAP2, SLC4A8, PKP4, SHOX2, CERS6, BSN, HMGB1, ZBTB11, ATP5IF1, ZNF16, SF3A1, RPS13, TYRP1, NOTCH1, KIF20B, RASA3, GMFB, TPR, LIMS1, TAF2, SERINC5, OPRM1, LAMA5, AGGF1,
TCHH, TIA1, CLEC4E, RPL39L, HIC1, RAB3GAP2, NFKBIA, OSGIN2, UTP18, RBBP6, GYS2, TMEM80, MMP20, YIPF5, TEX30, SLC22A4, PPP2R5A, PLA1A, ASXL2, MRPL40, CARS1, AGO2, SLC35F2, RTF2, SIRPB1,
JAK3, CEP192, PCDHGB6, PDYN, PCBD1, KLC1, IDUA, KNG1, ZFYVE16, PTENP1, ZFYVE21, GABPA, RPS15, ELAVL2, RRH, PTPRJ, DDC, ZFY, SNX16, GPATCH2, CSTF1, RFC2, GNPDA1, NFE2L1, RIPK2,
CYP2D6, SPTLC1, LUC7L3, MCF2L2, SLC1A2, C1orf21, PPY, PPFIA1, ZNF702P, MAGEA11, OR2W1, TCP10L, KCNQ4, SIK2, TBX2, EDAR, RPS6, HEPH, METTL5, CYLC1, GP6, CETN3, IFNB1, ATP1B1, CDK5RAP3,
RPL39, ZBED5, RETSAT, DAPK1, DHX29, FTSJ3, URB2, FEZ2, XYLB, NPAS2, YIPF4, UPK2, SNX4, TSC1, BMP8A, GTF3C3, BMP8B, NCBP2, MAGEC2, AGER, TFCP2, PTMA, CMA1, TERF2, MAGEL2,
IGHV5-78, CCT7, NUDT9, EGR1, SAFB2, EGR4, NHLH1, CAMK4, LOC284244, KIDINS220, RAB2A, ZW10, NRIP2, NAA11, MFAP3L, RBMXL2, A4GALT, ADCY1, GARRE1, UBAC1, RPL9, ACBD3, LOC100507619, CRYGC, KRT35,
MSH6, SLC13A2, DNAJC22, MAML3, PBRM1, TSN, SAFB, PSMD2, SAGE1, BORA, TOPBP1, SPAG9, CLEC1B, GP1BB, KCNV1, SLC25A30, CCDC51, UBE2I, EIF2S2, FABP2, RIOX1, SGCB, UBR7, CPSF6, POU3F2,
NPY4R, SETD6, OR2J2, WASHC5, KIAA0408, RPS23, CD36, RPL7A, OR6A2, DEPDC5, SEMA4A, PFKFB2, SULT1A2, DDO, HAO2, CLN3, LCAT, NCALD, RPL13A, PKM, FCHO1, MGAT4C, BMPR1B, SERINC3, ADAMTS7,
GALT, CHEK2, PAPOLG, ARHGAP24, GRIK5, NKAPD1, ATG10, FRMD4B, ROR1, CDKN2D, ASPM, FAM186A, KIF2C, MTNR1B, IGFALS, DNAJB6, F2RL3, ORMDL2, THOC1, HEXB, DTWD1, NR2C1, SPAG7, PPP4R2, GRK1,
GRIN2B, DMD, TTLL3, EMSY, ATP1B4, MOSPD2, CDC25A, SLC6A2, LOC100130331, SQSTM1, MAD2L1BP, RCN3, PDS5B, ARHGAP5, MAN1A2, RHBDD3, SPTLC2, SLCO5A1, LGALS2, OR2B6, DCT, MPL, NDUFS4, AVL9, RPGR,
PICALM, CDK20, BMP3, HNRNPU, INF2, MRPS2, SIGLEC8, MAK16, SETD3, MTSS1, AASDHPPT, GPC5, HTRA2, TRGV5, TRPV1, PMPCA, HDAC6, KRTAP2-4, FH, ANGPTL3, RCAN3, SMIM2, MORC1, OSBPL11, KIF18A,
KCNA1, CCDC70, AP1AR, ABCF3, RTCB, COLEC10, SLC20A2, DLX2, KARS1, MNAT1, CYP2A7P1, LEF1, MAGOH, COMT, METTL22, BLZF1, FRMPD4, RBM6, ROBO4, MYT1L, PPP1R3A, STUM, DDX27, CTNND2, ELK4
